SP3 KD HUMAN GSE50588 CREEDSID GENE 2787 UP
Homo sapiens, ChEA3 benchmark signatures

Content: genes that go up after a single transcription factor is knocked out, knocked down or overexpressed (GEO study)

Genes (290):
ABHD14A, ABI3, ACOT4, ACYP2, ADO, ADPRH, AHCYL1, AICDA, ALDOA, ALDOC, ANKRD37, ANTXR2, ANXA6, APOL1, ARID5B, ARPC5, ARRDC5, ASB2, ASF1A, ASNS, ATF6B, ATP11B, ATP8B4, BCKDK, BHLHE41,
BTBD6, CAV1, CBLL1, CCDC106, CCDC167, CCDC47, CCDC50, CCL22, CCL5, CCR7, CD1C, CD226, CD99L2, CHEK1, CHORDC1, CHST15, CKAP2, CMPK1, CNTNAP5, COL5A1, COQ3, CPOX, CSRNP1, CTSA, CTSS,
CXCL8, CXCR4, CYP1B1, CYTIP, DACT1, DCTN2, DDIT4L, DDX60, DNAJC18, DUSP1, DUSP22, DUSP5, DUSP6, EEF1A2, EFL1, EGLN3, ELF2, ELOVL5, ENPP4, ERICH3, ERMP1, ETV5, EXOSC5, FAF1, FAM174B,
FAM50A, FAR2, FBXL20, FCRL2, FDPS, FGFR1OP2, FOXO4, FUT8, GABARAPL2, GAPT, GARS1, GNG11, GPBP1, GPNMB, GRHPR, GRM8, GSTT1, HAGH, HES5, HIC1, HILPDA, HK2, HMHB1, HNF4G, HNRNPA3,
HSPA1A, HTR1E, HTRA2, ICA1, ID2-AS1, IFFO1, IFT70A, IGLL1, IL17RB, IL32, INHBE, INPP5D, INSIG2, IRF2BP1, ITGA1, IVNS1ABP, JAZF1, JUN, KCND2, KCNK1, KHDC4, KLF9, KLHL13, KLK1, KYNU,
LARS1, LAS1L, LAT2, LDHA, LPAR1, LRRC26, LRRC58, LRRC61, LTA, LTB, LY96, MAP1LC3A, MAP3K14, MBNL2, ME3, MICOS10, MKNK2, MMP7, MOB3A, MORC3, MRPL19, MS4A7, MVB12A, N4BP2L1, NAPRT,
NARF, NBAS, NCALD, NCAPD3, NCEH1, NCF1C, NCF2, NDUFAB1, NEDD1, NEURL2, NINJ2, NPL, NR3C1, NR4A2, NUB1, OASL, OCEL1, PACS1, PAGR1, PCED1B, PDCL, PDE4B, PDE6D, PDGFD, PDGFRB,
PHF20, PIK3CA, PIK3R6, PILRA, PIM2, PKHD1L1, PKIA, PLA2G4C, PLCL1, PLD3, PLEKHH3, PLEKHO1, PNPLA8, POFUT4, PPP2R3C, PPP3CB, PRR3, PTGES3, PTGR1, PTK2B, PTOV1, PTTG3P, RAB30, RAB33A, RAB3C,
RABL2B, RASGRP1, RASSF7, REC8, REPS1, RGS2, RHOA, RMI2, RNF113A, RNF122, RNF145, RPL23, RRAGD, RSAD2, SAP30, SAV1, SBNO1, SCARNA18, SCIMP, SEC63, SEPTIN8, SERPINA1, SHQ1, SLC16A3, SLC25A10,
SLC2A1, SLC30A1, SLC39A10, SLC41A3, SLC43A2, SMARCA2, SMIM19, SNX22, SPA17, SPAG5, SPATA7, SPOCK2, SPRYD3, SPTSSB, ST3GAL2, ST6GALNAC5, STK33, SUPT4H1, TAFA4, TCEAL3, TENT5C, TMEM117, TMEM140, TMEM160, TMEM167B,
TMEM45A, TNFSF9, TNIP1, TP63, TRABD2A, TRIM69, TRMT1L, TSPAN33, TUBG1, UBAP1, UBE2E2, UBE2J2, UBL7, UNC13D, UQCRHL, USF2, USP30, VASH2, VGLL4, VPS25, VPS28, VPS29, VPS45, WDR54, WDR7,
WIPF1, WNT10A, YWHAH, YWHAZ, ZBTB35, ZFPL1, ZMYND12, ZNF132, ZNF25, ZNF274, ZNF331, ZNF395, ZNF689, ZNF860, ZSWIM4
